Organism: Homo sapiens
Source: Harmonizome dataset Tahoe Therapeutics Tahoe 100M Perturbation Atlas
Set type: drug perturbation
Association: gene-drug perturbation associations by differential expression of gene following drug perturbation
Measurement: gene expression by RNA-seq

Increased expression (100):
HSP90B1 HSPA5 FN1 CANX DCBLD2 MYH9 FNDC3B TSC22D2 LMO7 HNRNPU ASPH AHNAK DSPP TRIO MYO6 PTK2 FXR1 ZFAND3 MARCHF6 ELL2 NAMPT NPM1 TBL1XR1 RAD21 HNRNPA2B1
PABPC1 ERBIN SPTBN1 IGFBP3 LAMC2 HMGB2 ERRFI1 ITGA2 USP9X KDM3A DHX15 CTNNA1 AKAP13 USP3 RNF145 ADAM9 ERO1A MATR3 TFG CDC73 KMT2E MAP4K5 SPAG9 UBR5 GFPT1
DYRK1A GARS1 SAMD4A TOP2A EIF4B CD2AP NCKAP1 APP HSPA8 RASA2 DST LRRFIP2 MEF2A NR3C2 SMG7 EIF3A ITGB1 HNRNPA1 NRIP1 EEF1A1 QKI APLP2 TOP2B LRBA EPS8
RBM39 NPEPPS PLEC TXNRD1 SMAD3 ARID4B YTHDC1 MACF1 DHX9 MAP4K4 NUP58 SEC23A ECT2 HSP90AB1 XPO1 PAPOLA PJA2 KDM6A CDK17 RHEB IQGAP1 SMURF2 HSPD1 HNRNPD YAP1

Decreased expression (100):
FTL, GAPDH, TMSB10, IFI27, HSP90AA1, ISG15, RPL35A, ACTG1, S100A6, PTMA, IFI6, NDRG1, POTEF, MT2A, ZFP36L1, IFITM3, TPT1, RPS19, IFITM1, RPS3, RPL8, RPLP2, CSTB, EIF1, HMGA1,
RPS13, RACK1, RPL34, RPS8, FBXO32, TPI1, RPS12, RPL9, RPLP1, RPL37, RPS23, RPL19, RPL37A, RPL23, RPL12, RPS14, HLA-A, RPS29, HLA-B, RPL15, RPL32, LDHA, RPL30, EGR1, UQCRB,
KRT7, RPLP0, CALM1, RPL27A, RPS21, RPS17, IFI16, S100A11, RPL31, SOX4, RPS25, RPS24, LY6E, FTH1, RPS16, HSPB1, RPS27, RPS27A, S100A10, H3-3B, MDK, RPL11, RPL36, COXFA4L3, UBC,
ENO1, RPL18, RPL28, B2M, LGALS1, RPS5, PFN1, WSB1, RPS10, ENO2, G0S2, PPDPF, RPS6, KRT19, NUCKS1, BLZF1, TM4SF1, RAB7A, RPL36A, PKM, LMNA, TMSB4X, EEF1D, COX6C, RPL7

Gene set: Ritonavir_NCI-H2347
Ritonavir perturbation in NCI-H2347 cell line (Tahoe Therapeutics)
